Organism: Homo sapiens
Source: Harmonizome dataset Tahoe Therapeutics Tahoe 100M Perturbation Atlas
Set type: drug perturbation
Association: gene-drug perturbation associations by differential expression of gene following drug perturbation
Measurement: gene expression by RNA-seq

Increased expression (100):
- FGFR2 (fibroblast growth factor receptor 2)
- B2M (beta-2-microglobulin)
- POTEF (POTE ankyrin domain family member F)
- SPTBN1 (spectrin beta, non-erythrocytic 1)
- TMC5 (transmembrane channel like 5)
- HSP90B1 (heat shock protein 90 beta family member 1)
- MBNL2 (muscleblind like splicing regulator 2)
- AGR3 (anterior gradient 3, protein disulphide isomerase family member)
- AKAP9 (A-kinase anchoring protein 9)
- DSPP (dentin sialophosphoprotein)
- LOC102724023 (glutamine amidotransferase class 1 domain containing 3B)
- KRT8 (keratin 8)
- KRT18 (keratin 18)
- TOP2A (DNA topoisomerase II alpha)
- CALR (calreticulin)
- HSP90AA1 (heat shock protein 90 alpha family class A member 1)
- MYOF (myoferlin)
- H1-0 (H1.0 linker histone)
- FTH1 (ferritin heavy chain 1)
- HSP90AB1 (heat shock protein 90 alpha family class B member 1)
- MGAM2 (maltase-glucoamylase 2 (putative))
- MYH9 (myosin heavy chain 9)
- TMBIM6 (transmembrane BAX inhibitor motif containing 6)
- SYNE2 (spectrin repeat containing nuclear envelope protein 2)
- LYZ (lysozyme)
- RALGAPA2 (Ral GTPase activating protein catalytic subunit alpha 2)
- ARHGEF12 (Rho guanine nucleotide exchange factor 12)
- TXNIP (thioredoxin interacting protein)
- PPDPF (pancreatic progenitor cell differentiation and proliferation factor)
- P4HB (prolyl 4-hydroxylase subunit beta)
- ADAM9 (ADAM metallopeptidase domain 9)
- SPATS2L (spermatogenesis associated serine rich 2 like)
- RNF213 (ring finger protein 213)
- SEPTIN9 (septin 9)
- UGCG (UDP-glucose ceramide glucosyltransferase)
- ZNF292 (zinc finger protein 292)
- PLS1 (plastin 1)
- SOS1 (SOS Ras/Rac guanine nucleotide exchange factor 1)
- ANLN (anillin, actin binding protein)
- HYOU1 (hypoxia up-regulated 1)
- CEMIP2 (cell migration inducing hyaluronidase 2)
- PDIA6 (protein disulfide isomerase family A member 6)
- MKI67 (marker of proliferation Ki-67)
- TXNRD1 (thioredoxin reductase 1)
- LIMA1 (LIM domain and actin binding 1)
- CLMN (calmin)
- CD2AP (CD2 associated protein)
- ARL6IP1 (ARL6 interacting reticulophagy regulator 1)
- PDIA3 (protein disulfide isomerase family A member 3)
- VEGFA (vascular endothelial growth factor A)
- LGR4 (leucine rich repeat containing G protein-coupled receptor 4)
- AOPEP (aminopeptidase O (putative))
- MUC1 (mucin 1, cell surface associated)
- HELZ (helicase with zinc finger)
- IQGAP1 (IQ motif containing GTPase activating protein 1)
- GSTP1 (glutathione S-transferase pi 1)
- TRAK1 (trafficking kinesin protein 1)
- PKM (pyruvate kinase M1/2)
- PCBP2 (poly(rC) binding protein 2)
- TMF1 (TATA element modulatory factor 1)
- P4HA1 (prolyl 4-hydroxylase subunit alpha 1)
- PCM1 (pericentriolar material 1)
- SHROOM3 (shroom family member 3)
- BNIP3L (BCL2 interacting protein 3 like)
- CBX3 (chromobox 3)
- FAT1 (FAT atypical cadherin 1)
- SMC4 (structural maintenance of chromosomes 4)
- TBL1XR1 (TBL1X/Y related 1)
- MACC1 (MET transcriptional regulator MACC1)
- GDA (guanine deaminase)
- C12orf75 (chromosome 12 open reading frame 75)
- RBM47 (RNA binding motif protein 47)
- KMT2A (lysine methyltransferase 2A)
- PABPC1 (poly(A) binding protein cytoplasmic 1)
- EIF2AK2 (eukaryotic translation initiation factor 2 alpha kinase 2)
- CLINT1 (clathrin interactor 1)
- CLDN7 (claudin 7)
- CLTC (clathrin heavy chain)
- FAM13A (family with sequence similarity 13 member A)
- ADGRF1 (adhesion G protein-coupled receptor F1)
- LOC112694756 (uncharaterized LOC112694756)
- GOLGA4 (golgin A4)
- XPO1 (exportin 1)
- PDIA4 (protein disulfide isomerase family A member 4)
- TIPARP (TCDD inducible poly(ADP-ribose) polymerase)
- LMNA (lamin A/C)
- KTN1 (kinectin 1)
- MYADM (myeloid associated differentiation marker)
- PHC3 (polyhomeotic homolog 3)
- RB1CC1 (RB1 inducible coiled-coil 1)
- SRP54 (signal recognition particle 54)
- MAL2 (mal, T cell differentiation protein 2)
- PTPRK (protein tyrosine phosphatase receptor type K)
- KMT2E (lysine methyltransferase 2E (inactive))
- DSG2 (desmoglein 2)
- RABGAP1 (RAB GTPase activating protein 1)
- CENPF (centromere protein F)
- TAX1BP1 (Tax1 binding protein 1)
- CD164 (CD164 molecule)
- UBR5 (ubiquitin protein ligase E3 component n-recognin 5)

Decreased expression (100):
- TPT1 (tumor protein, translationally-controlled 1)
- NPSR1 (neuropeptide S receptor 1)
- TMSB10 (thymosin beta 10)
- HSPA5 (heat shock protein family A (Hsp70) member 5)
- RPL35A (ribosomal protein L35a)
- RPS25 (ribosomal protein S25)
- FLNB (filamin B)
- MAML2 (mastermind like transcriptional coactivator 2)
- RPS6 (ribosomal protein S6)
- AREG (amphiregulin)
- GMDS (GDP-mannose 4,6-dehydratase)
- FTL (ferritin light chain)
- RPS24 (ribosomal protein S24)
- RPL23 (ribosomal protein L23)
- RPS3 (ribosomal protein S3)
- SLC20A2 (solute carrier family 20 member 2)
- KLHL29 (kelch like family member 29)
- ANXA2 (annexin A2)
- RPL37A (ribosomal protein L37a)
- ACTG1 (actin gamma 1)
- ANKRD11 (ankyrin repeat domain 11)
- RPL26 (ribosomal protein L26)
- S100P (S100 calcium binding protein P)
- EHBP1 (EH domain binding protein 1)
- RPS8 (ribosomal protein S8)
- INTS6 (integrator complex subunit 6)
- AGAP1 (ArfGAP with GTPase domain, ankyrin repeat and PH domain 1)
- RPS12 (ribosomal protein S12)
- RPS29 (ribosomal protein S29)
- RPS27A (ribosomal protein S27a)
- MTHFD1L (methylenetetrahydrofolate dehydrogenase (NADP+ dependent) 1 like)
- SLCO1B3-SLCO1B7 (SLCO1B3-SLCO1B7 readthrough)
- EGR1 (early growth response 1)
- VCL (vinculin)
- RPL9 (ribosomal protein L9)
- RPS17 (ribosomal protein S17)
- LAMB3 (laminin subunit beta 3)
- RPL38 (ribosomal protein L38)
- TRPS1 (transcriptional repressor GATA binding 1)
- FBXO11 (F-box protein 11)
- RPLP1 (ribosomal protein lateral stalk subunit P1)
- PTMA (prothymosin alpha)
- RPL11 (ribosomal protein L11)
- LRRFIP1 (LRR binding FLII interacting protein 1)
- HSD17B12 (hydroxysteroid 17-beta dehydrogenase 12)
- ANO1 (anoctamin 1)
- WARS1 (tryptophanyl-tRNA synthetase 1)
- RPS21 (ribosomal protein S21)
- C6orf132 (chromosome 6 open reading frame 132)
- RPL31 (ribosomal protein L31)
- GRB10 (growth factor receptor bound protein 10)
- DLC1 (DLC1 Rho GTPase activating protein)
- RPL34 (ribosomal protein L34)
- RPL13A (ribosomal protein L13a)
- HM13 (histocompatibility minor 13)
- RABGEF1 (RAB guanine nucleotide exchange factor 1)
- ZSWIM6 (zinc finger SWIM-type containing 6)
- RPL27 (ribosomal protein L27)
- FRMD5 (FERM domain containing 5)
- FOSL1 (FOS like 1, AP-1 transcription factor subunit)
- CD55 (CD55 molecule (Cromer blood group))
- PTPRN2 (protein tyrosine phosphatase receptor type N2)
- SLC6A14 (solute carrier family 6 member 14)
- CYP3A5 (cytochrome P450 family 3 subfamily A member 5)
- CCND1 (cyclin D1)
- RPL36A (ribosomal protein L36a)
- HMGA1 (high mobility group AT-hook 1)
- FOXO3 (forkhead box O3)
- RPL19 (ribosomal protein L19)
- MCL1 (MCL1 apoptosis regulator, BCL2 family member)
- RPL5 (ribosomal protein L5)
- RPS23 (ribosomal protein S23)
- HLA-B (major histocompatibility complex, class I, B)
- ATP1B1 (ATPase Na+/K+ transporting subunit beta 1)
- RPS16 (ribosomal protein S16)
- BACE2 (beta-secretase 2)
- TMBIM1 (transmembrane BAX inhibitor motif containing 1)
- RAB7A (RAB7A, member RAS oncogene family)
- S100A10 (S100 calcium binding protein A10)
- PDLIM5 (PDZ and LIM domain 5)
- IL1RAP (interleukin 1 receptor accessory protein)
- FUS (FUS DNA/RNA binding protein)
- TFRC (transferrin receptor)
- RPS11 (ribosomal protein S11)
- LCN2 (lipocalin 2)
- TPM4 (tropomyosin 4)
- FDPS (farnesyl diphosphate synthase)
- CUX1 (cut like homeobox 1)
- IER3 (immediate early response 3)
- COTL1 (coactosin like F-actin binding protein 1)
- UBASH3B (ubiquitin associated and SH3 domain containing B)
- EYA2 (EYA transcriptional coactivator and phosphatase 2)
- RPS10 (ribosomal protein S10)
- HMGCS1 (3-hydroxy-3-methylglutaryl-CoA synthase 1)
- GFPT1 (glutamine--fructose-6-phosphate transaminase 1)
- TJP1 (tight junction protein 1)
- SLC38A1 (solute carrier family 38 member 1)
- RPS13 (ribosomal protein S13)
- EIF1 (eukaryotic translation initiation factor 1)
- ERRFI1 (ERBB receptor feedback inhibitor 1)

Set: AT7519_KATO III
AT7519 perturbation in KATO III cell line (Tahoe Therapeutics)
